Organism: Homo sapiens
Source: Enrichr library LINCS L1000 Chem Pert
Set type: genes differentially expressed after treatment with a drug or compound
Resource: https://clue.io/

Up-regulated or higher (78):
MAPRE3, BRD3OS, EPB41L1, KCNJ16, PDE4DIP, GABBR1, CIRBP, NSDHL, OLFML2B, CAP2, SPIDR, C2CD2L, NR4A1, ZNF132, CLEC4M, CAPN10, TCF12, CASKIN2, THAP9, B9D2, CETN3, B9D1, BHLHE40, CD207, RIPOR1,
WSB1, ZNF646, CBLB, CPNE6, ATP2B3, TOP2A, TOR1AIP1, KHSRP, MIF, H2AX, RPA1, AKAP8, NPEPL1, ARHGAP19, TACR1, PTGDR, ASMTL, CARHSP1, CTBP2, BMP3, TMEM161A, CPOX, ADRB1, ADH5, LAX1,
MACROH2A1, CDC14A, ANGEL2, DUSP22, NRF1, CALM1, RREB1, DNAJC6, CD209, BEGAIN, SIGLEC8, LSM14A, SEC23A, MTERF4, LILRB3, POLD4, GNB1L, EHMT1, MARS1, FUT9, ABCA5, NPRL3, PPP1R14B, CCL5, ATP6V1E1,
SOX11, IMPG1, ST8SIA3

Down-regulated or lower (59):
- TMCO1 (transmembrane and coiled-coil domains 1)
- OPLAH (5-oxoprolinase, ATP-hydrolysing)
- CENPS (centromere protein S)
- CREBZF (CREB/ATF bZIP transcription factor)
- YRDC (yrdC N6-threonylcarbamoyltransferase domain containing)
- PPP2R5A (protein phosphatase 2 regulatory subunit B'alpha)
- PTPRK (protein tyrosine phosphatase receptor type K)
- NR3C1 (nuclear receptor subfamily 3 group C member 1)
- CYP2A6 (cytochrome P450 family 2 subfamily A member 6)
- TICAM1 (TIR domain containing adaptor molecule 1)
- CYP3A43 (cytochrome P450 family 3 subfamily A member 43)
- CMAS (cytidine monophosphate N-acetylneuraminic acid synthetase)
- DDX47 (DEAD-box helicase 47)
- SGF29 (SAGA complex associated factor 29)
- ATN1 (atrophin 1)
- CD7 (CD7 molecule)
- GBE1 (1,4-alpha-glucan branching enzyme 1)
- TBKBP1 (TBK1 binding protein 1)
- CD69 (CD69 molecule)
- ATP2B1 (ATPase plasma membrane Ca2+ transporting 1)
- DNAJC2 (DnaJ heat shock protein family (Hsp40) member C2)
- B3GALT4 (beta-1,3-galactosyltransferase 4)
- ITGA2B (integrin subunit alpha 2b)
- EYA2 (EYA transcriptional coactivator and phosphatase 2)
- PATJ (PATJ crumbs cell polarity complex component)
- AGL (amylo-alpha-1,6-glucosidase and 4-alpha-glucanotransferase)
- BCL7A (BAF chromatin remodeling complex subunit BCL7A)
- TSPAN6 (tetraspanin 6)
- RETREG2 (reticulophagy regulator family member 2)
- JADE2 (jade family PHD finger 2)
- AMIGO2 (adhesion molecule with Ig like domain 2)
- GPAA1 (glycosylphosphatidylinositol anchor attachment 1)
- PLXND1 (plexin D1)
- IL16 (interleukin 16)
- GHRHR (growth hormone releasing hormone receptor)
- KSR1 (kinase suppressor of ras 1)
- KRTAP9-9 (keratin associated protein 9-9)
- ADSS2 (adenylosuccinate synthase 2)
- H2AC11 (H2A clustered histone 11)
- GOLGB1 (golgin B1)
- ELOVL1 (ELOVL fatty acid elongase 1)
- CAT (catalase)
- CIB2 (calcium and integrin binding family member 2)
- B4GALT4 (beta-1,4-galactosyltransferase 4)
- CPNE3 (copine 3)
- MAOB (monoamine oxidase B)
- ADAM10 (ADAM metallopeptidase domain 10)
- LINC00588 (long independently transcribed non-coding RNA 588)
- DLGAP1 (DLG associated protein 1)
- CEACAM1 (CEA cell adhesion molecule 1)
- MRPS2 (mitochondrial ribosomal protein S2)
- CD40 (CD40 molecule)
- BCAT1 (branched chain amino acid transaminase 1)
- LILRB3 (leukocyte immunoglobulin like receptor B3)
- PIN1 (peptidylprolyl cis/trans isomerase, NIMA-interacting 1)
- HGF (hepatocyte growth factor)
- ABCC8 (ATP binding cassette subfamily C member 8)
- CYP2J2 (cytochrome P450 family 2 subfamily J member 2)
- AMMECR1 (AMMECR nuclear protein 1)

Set: CPC009 MCF7 24H-BRD-K94390040-10.0
